Gene set: kaempferol-5839
Species: Homo sapiens
Database: Harmonizome dataset CMAP Signatures of Differentially Expressed Genes for Small Molecules
Set type: small molecule perturbation
Association: gene-small molecule associations by differential expression of gene following small molecule perturbation
Measurement: gene expression by microarray

Increased expression (99):
ACTN1 AGPAT2 AHI1 ALDH7A1 ALDOAP2 AMT APOLD1 ARHGAP33 ARHGDIA ARID3A ARVCF ASAP3 BCL11A BMAL1 BMP2K CA5B CATSPERZ CCDC93 CD82 CDH8 CEP164 CLN5 CNNM4 CROCC CSRNP3
CSTF3 CTC1 DEAF1 DHRS9 DNAAF11 DNAJB12 DRD2 ELSPBP1 EMC3 ERAP1 EREG FAM50B FCF1 FGF2 GALC GLUL GTPBP4 H3C3 HOXA4 HOXC10 IRF2BP1 IRF4 JAK2 KIF1A KRT75
KRT86 LOC647070 MANBA MAP2K7 MARS1 MDM2 MED28 MYL6 N4BP2L2 NAB2 NRTN PANK3 PCNX1 PDE4DIP PHC1 PHKG2 PRB3 QKI RAB3IL1 RHOT2 RNASE4 SGK2 SHANK2 SLC25A37 SLC25A44
SLC7A8 SMAD4 SOX13 SPACA9 SPTLC2 ST3GAL5 STRN3 TBX10 TCP10L3 TMEM209 TNFSF15 TOP3A TPST2 TRIM2 TRPM3 TSKU TTC22 UGT2B15 VCAN YY1 ZBTB40 ZKSCAN1 ZNF614 ZNF710

Decreased expression (100):
DCAF17, PRR3, ERMP1, PSMB8, TNFSF13, NHEJ1, CTSK, TIPARP, SUOX, PTCD2, B4GALT2, TRPM4, KIAA1549L, PPIP5K1, STEAP4, BATF3, EEF2KMT, LY6G5C, GRPR, ASB8, ALPK1, HERC6, RUSC2, SERPINB2, CEP112,
FHOD1, COMMD10, MCM9, H2AC17, C11orf68, MBTD1, TNFSF12, PRRG2, PLCB3, CYP17A1, MYO9A, TTC33, FLCN, ZNF212, EHF, MED24, MYL5, CORT, MAP3K2, GSTT1, LRRK1, PRKAA2, NLK, NOL12, PPP4R3B,
ABI3BP, OAS3, HDHD3, XAB2, RAB27B, SLC25A10, SLC2A10, HIRA, CDADC1, ZNF165, TOR4A, B4GALNT1, SLC50A1, H2BC21, MCOLN1, LLGL2, SCN1B, ATP13A2, SLC35G2, PHACTR4, PIP5K1C, RIGI, PGGT1B, H1-6, GINS4,
MTRF1, MCMBP, GNB1L, CLSPN, ZSCAN31, OR7E47P, CCS, ERF, ARL14, TRMU, HYAL3, FADS2, CNTNAP3B, TSPAN12, GUSBP3, PRR15L, ZNF652, SPAG4, CCRL2, TRAPPC11, BIRC3, TOP6BL, PPP1R3C, IL17RB, NT5DC3
